Gene list: Tirabrutinib_NCI-H1792
Species: Homo sapiens
Database: Harmonizome dataset Tahoe Therapeutics Tahoe 100M Perturbation Atlas
Description: Tirabrutinib perturbation in NCI-H1792 cell line (Tahoe Therapeutics)
Set type: drug perturbation
Association: gene-drug perturbation associations by differential expression of gene following drug perturbation
Measurement: gene expression by RNA-seq

Increased expression (100):
FNDC3B, NDRG1, KDM2A, GRB10, NAV2, AKAP12, GPRC5A, AKAP13, SERPINE1, UBR5, SMAD3, SIK3, ELL2, ZFP36L1, HIVEP2, MYC, P4HB, TRIO, MAP4K4, FLNB, UBA6, PPFIBP1, FAM107B, TGM2, FHIP1A,
PHLDA1, PARP8, FAM13A, NPC1, DOCK5, SRGAP1, EEF2, EFNA5, MYO1B, TBC1D8, ABCA1, PCBP2, EGFR, ABL2, LOX, ZNF292, COPA, APLP2, PIAS2, CA12, PDK3, RUNX1, EDIL3, RBPJ, LRRFIP1,
ATP13A3, CHD1L, MCL1, RNF24, KMT2C, JMJD1C, GOLGA4, SETD5, RAD51B, WWTR1, ESYT2, USP34, POTEF, RERE, RARB, FOXO3, VMP1, SLTM, DAB2, HELZ, ITGA2, PITPNC1, KLF7, SLC6A6, CACNB4,
SPAG9, NR3C1, SIPA1L1, MACF1, SEC24A, OPTN, BACE2, PTPN14, RICTOR, SRP54, ZEB2, FTH1, NEDD4L, MYO10, RB1CC1, ANO6, ATXN1, PLOD2, AKAP9, CABIN1, SEC31A, PHF21A, MAP2K1, ITCH, VEGFA

Decreased expression (100):
HSPA5, TMSB10, PTMA, FTL, VIM, CDH13, CXCL8, PDE4D, PTGS2, NAMPT, NRG1, HSP90B1, IER3, TPT1, GAPDH, RPS24, NAP1L1, RPLP1, RPL35A, GLCCI1, RPL23, RPLP0, EIF1, KDM3A, RPL34,
RPL32, RPS19, RPS8, CANX, RPS6, RPS21, RPL11, DPYD, AHNAK, RPLP2, RPS11, HSP90AA1, CSGALNACT1, RPL12, RPL19, CDH2, COXFA4L3, S100A6, RPL38, RPS25, TFPI2, BZW1, CYP1B1, RPL37A, MT2A,
PID1, RPL37, STC1, TMSB4X, TAF1D, PDIA4, SERPINE2, RPS13, MTSS1, GNAS, RPL36, RPL31, ACTG1, RPS16, SLC38A1, LRRFIP2, PTP4A2, TXNRD1, RPS29, RPS23, VDAC1, HNRNPA2B1, KPNB1, GARS1, H1-0,
RACK1, MARCKS, CACNA2D3, DNAJC1, S100A10, HSPD1, EIF5B, PNRC1, RSL1D1, RPL17-C18orf32, NCOA7, NFE2L2, TMEM263, STAU1, LRMDA, RPL7A, COTL1, PAPPA, BTG1, MAGI2, FAM162A, ZNF804A, PSD3, AP3B1, STRN3
